Organism: Homo sapiens
Source: Enrichr library L1000 Kinase and GPCR Perturbations
Set type: genes differentially expressed after knockdown, knockout, mutation or overexpression of the named gene
Resource: https://clue.io/

Up-regulated or higher (300):
CEBPA, SHANK2, TBC1D29P, APAF1, NEU2, WRNIP1, LOC257152, GPN2, PTPN9, TUBGCP2, ARID1A, ENOX2, HYDIN, NAT8B, NR6A1, MAGEB3, SEMA3D, RBMS2, GHR, LHX5, OR1F2P, RPL32, GRIK5, URB1, IRGC,
COL4A3, SBF1, ACOT11, ULBP1, MBTPS1, TSPY1, MYH15, DDX41, RRH, EGF, INSL6, NPHP1, DNAJC15, LOC100130741, GON4L, LINC01963, GRM1, SZT2, MMP27, OR7C1, CDY1, SLC6A2, ZHX3, F2RL2, TRIM15,
RPS10, LRRC36, B4GALT7, AQP2, INPP5D, RALGPS1, PSG1, CABP5, HOXC13, SIM1, WDR59, TLN2, CAPN11, WDR25, MON2, BNIP1, PXDN, INSRR, SLC4A8, GPR135, ASPHD1, ADCY9, CASS4, NDUFAF7, SYN3,
ACOX1, CYLC1, GK, SCIN, DELEC1, FNDC4, P2RX2, RPS28, FAM90A1, LRRC37BP1, TBKBP1, PGP, OTUD7B, MYCNOS, RPS18, PMFBP1, CYP2A7P1, RBM19, PKNOX1, TRAK2, TMEM94, TBC1D12, SH3PXD2A, ZC3H12A, NPHP4,
RASAL2, SCAND2P, ERI3, EFR3B, VENTXP1, TBC1D30, ZMYM4, SPACA1, CLEC16A, SSX3, ST7L, WFS1, ADARB2, SOCS1, RBMXL2, MC2R, PLCL2, HDLBP, MTNR1A, PHLDB1, HMOX2, RPS20, PLA2R1, CIB2, TSPAN9,
STAM2, MAGEB4, LINC00474, ASCC2, SLC14A2, ACO2, SCTR, ADAMTS20, PCBP3, SLC25A16, HOXD1, STAG3L4, PRUNE1, ERC2-IT1, LIPE, DHX34, PKP4, FLJ13224, TMEM143, RPL7A, CLCNKB, NEUROG1, RFX3, FAM163A, VAV3,
ADAM3A, HCN2, GDF9, PHAF1, HOXD3, ANKRD26, BTK, HNF4G, GAPDH, CEP290, OR7E19P, ABCG4, ADAM18, MAFB, MEN1, ART4, ACKR5, MCF2, LPAL2, CDKL2, TAOK2, SLC18A3, OBSCN, ARHGEF5, SHCBP1L,
POLH, PPEF2, RPL41, RPS23, CXCL2, GORASP2, FAM66D, CSF2, PPARA, PRDM10, ALDOC, INTS3, PTPN21, FAM186A, SLC12A4, ZNF157, AKIRIN2-AS1, TIAL1, RPS24, SLC4A7, TNNI3K, CANT1, FAS, PPIA, PIN1P1,
GPR75, MED14, TCFL5, JAK3, PFN1, POM121L2, LINC00588, PRKN, RAD51AP1, RPS4X, MIP, DOP1A, AVPR1B, MADCAM1, RPL30, PIWIL1, C3orf18, TBC1D22A, NPY6RP, SLC4A5, HGC6.3, LOC730227, PCYT1A, KCNC2, EEF1A1,
ZNF208, LENEP, LIMK2, ARMC9, KIR2DL1, MAPK4, GNAZ, ADGRB2, HS3ST3B1, EEF2KMT, ZCCHC14, WWP2, GRM8, SMNDC1, SLC25A17, KAZN, TTC12, RBBP9, OR3A2, FLJ20712, SCN9A, DOCK5, PSMD2, PRY, MGAT3,
MST1L, DKFZP434C153, FAM184A, NKX2-5, TTPA, H2BC15, RPLP1, PLA2G2E, BTN2A3P, DOCK9, STK25, CFAP70, SEMA4G, KIR3DX1, PRDM16, TPT1, ENTPD7, PTGS2, GSTT4, CHRNA4, LAMA1, VHL, SMARCAL1, LOC100507164, ZNF609,
MVB12B, MFAP3L, RPL9, COX10, FETUB, HDGFL3, CEP41, GOSR2, COBLL1, FLJ11710, RUNDC3B, CCDC70, SNCG, DAPK2, GP6, HTR4, TAF4, LFNG, HTR7, NKX2-8, TMC7, PSORS1C1, TRIM62, UNC5C, EFCAB6

Down-regulated or lower (300):
SRSF7, PPP1R2, TCF3, MBL1P, SNHG20, COL4A1, FOXN1, SPAG11B, TIMELESS, C10orf88, TAS2R7, OCLM, SRSF5, SARDH, TOP3A, SNX29P2, APOC4, TTC21B, TRADD, UNC93A, CABP2, TADA2A, TRIM17, YY2, CNBP,
GRM4, IGFBP7, MTSS2, POLR3F, NSUN7, DDAH1, ZNF221, LOC79999, NOL10, EIF4A1, NMT1, RAD51B, OPRL1, PSMC3IP, CAMKK2, FLT3LG, LOC729164, MAGOH2P, ABCD4, CD28, SENP3, RORB, BABAM1, MRPS18C, ERICH1,
INKA2, MKS1, REX1BD, GHSR, KSR1, PCNP, OIP5, NENF, ZNF408, ZNF391, RNMT, GOLGA2P5, F10, PAK4, TAFAZZIN, MEST, CEP97, YIF1B, RERE, H2BC13, ZNF419, PPIEL, CACYBP, EIF2B4, HCRTR1,
TOR1AIP1, SLC4A1AP, PCDHB17P, CDK13, PDZD7, RFTN1, PKD2L2, SARS2, MAP2K1, CCDC85B, UBE3A, MINK1, TPSD1, KLF12, EIF5, TSR1, SPARC, ZNF22, GNPDA1, CD8B, CHRNB3, FGF22, TNFSF12, IGLV6-57, TAGLN,
TREM1, MED6, CEP250, SH2D3C, TMEM126B, TNPO2, GPX5, ZBTB25, COL19A1, CCT8, ZNF280A, ZNF613, NAGLU, KRT33A, EIF4G2, CD44, CD27, PHF2, ZAP70, RHEB, STK38, CAMK2G, TRA2B, CRYBB2P1, CCL16,
CAPRIN1, TRGV5, FGF16, CRYBA4, CYP3A43, HIF1A, KRT33B, RDH11, PCDHA9, CRHR2, POU3F1, BLVRA, CAST, GJA9, SMAD9, SERPINA10, DVL2, PIGB, ZNF549, C8A, TMEM59L, MAPKAPK5-AS1, NCBP1, CRBN, HCFC1,
SGSM3, BNIP3, RAD51, CLSTN1, EHMT2, TRAV8-3, GTF2A2, SGF29, BTN3A1, SMOX, GM2A, SURF1, CDC25A, GID8, BAZ2A, CDC25C, CHRD, CGGBP1, TESPA1, GNL3LP1, ZNF24, ALX3, DLG4, EDEM1, MMP25,
HAUS5, CDKL5, MMP26, TIA1, NRDE2, EVX1, CENPO, ALKBH4, EXOSC2, MOS, MORC3, ZNF440, AAAS, EXT1, RASGRP2, PLD2, RBM34, GIMAP5, IKZF2, EYA3, DGKZ, MRPS22, FABP2, NCOR1, PRKCG,
BTD, HNRNPH3, RNF187, NOP56, SDF2, PRKAG2, LCOR, H3C6, SSTR1, IL23A, KCNA10, RBM48, UCP3, DNPH1, SBSPON, PPP1CB, ARMC8, AMACR, CADM4, TRIM3, UBA3, TNK1, HNRNPU, KREMEN2, NUMB,
BUB1, DHX58, H2AC18, DCAF1, NUP88, JPH2, CPNE7, MATR3, AMELY, RBM26, CHRNE, SRD5A1, TRBC2, RPAIN, ZNF460, ATP6V1D, MCM2, RCE1, KRT32, RBM39, GRIA4, GDF11, S100A5, ZNF550, PABPN1,
TRMT9B, HMGB3P1, SCGB2A1, CACNA1I, HCG26, KRTAP1-3, OBP2A, SMO, CLPX, GADD45GIP1, KCNAB3, PLOD3, DOHH, CCT5, ACAP2, RBM4, RYK, HERC2P3, SLC66A3, AFG2B, KDSR, CCN1, FAM32A, RND3, TCF12,
TMEM161A, KHK, ANKRD34C, MTRF1L, TRAF2, NUP160, WASHC4, FER1L4, NUDT7, PHF8, NRF1, AKAP8, CCDC134, ADCYAP1R1, PSMD13, BAZ1B, CDH15, FEZ2, ANP32CP, HLCS, NCLN, UBXN7, LINC00260, ZSCAN2, WWTR1

Gene set: TBK1 knockdown 96h HA1E
